Set: CPC009 PC3 6H-daunorubicin hydrochloride-10.0
Species: Homo sapiens
Database: Enrichr library LINCS L1000 Chem Pert
Set type: genes differentially expressed after treatment with a drug or compound
Resource: https://clue.io/

Up-regulated or higher (14):
APOA1, CLCNKB, ITGA2, KBTBD11, MSX1, NR0B1, NR0B2, PHC1, PLXNB2, PRKX, PTMA, TGM1, TGM2, ZNF787

Down-regulated or lower (33):
HNRNPAB, AMDHD2, SLC25A14, IPO13, EN1, CYP27B1, ENPP1, AKR1B1, ABCA6, EED, CASP10, RHOV, ZNF586, AURKA, ARID5B, CARMIL1, SMNDC1, AMACR, ABCF1, MTERF3, KLHL21, CASP3, COPS7A, FDFT1, DNAJA3,
ARHGAP35, NNT, FAM149B1, BHLHE40, ATP2B1, SH3BP5, CYLD, AQP1
